Gene set: Following Long Noncoding Malat1 GSE106913 1
Species: Mus musculus
Database: Enrichr library RNAseq Automatic GEO Signatures Mouse
Study: GSE106913
Set type: genes differentially expressed between conditions of a GEO RNA-seq study

Up-regulated or higher (250):
Gadd45a, Lpar2, Nuf2, Cdc6, Apol7b, Ccnb1, Col11a2, Kif20a, Serpinb9b, Nek10, Stpg4, Pla2g4f, Gsta3, Ero1b, Klkb1, Mfap2, Tspoap1, Lhfpl2, Spc25, Foxm1, Ckap2, Ccnf, Lmna, Knstrn, Dnase1l2,
Cenpa, Rpgrip1, Dpep3, A3galt2, Cdk20, Gm7785, Ube2w, Pnma1, Cyp26a1, Avil, Rsbn1l, Pkmyt1, Sytl1, Tlcd3b, Acrbp, Dmpk, Tmc4, Arhgef39, Ehd2, Apol8, Kif19b, Pbxip1, Akr1b8, Il7r, Map3k14,
Mybpc3, Zfyve9, Dync2i1, Cdca2, Ncapd2, Sh2d5, Ager, Lct, Stmn1, Mgst1, Gpr75, Wdr97, Vwf, Amn, Emc1, Ak1, Cytip, Clcn1, Bco2, Wfikkn1, Atf5, Txndc2, Mok, Melk, Mnmip1,
Adam32, Serpinf2, Fads3, Neil3, Rcvrn, Erp27, Pygm, Cdca3, Gnb1l, Abca8a, Rab44, Czib, Rad18, Anapc15, Espl1, Myo1a, Sult1a1, Nek2, Msantd1, Gm8565, Pdlim4, Bnipl, Amh, Sack1e, Chd2,
A530064D06RIK, Htra4, Slc39a14, Dnah10, Sptbn5, Procr, Syt8, Ppef2, Carmil2, Gm29797, Cks1b, Zfyve28, Got1, Amhr2, Ccnb2, Prc1, Cntf, Plk1, Cpt1b, Cxcr4, Gclm, Slc25a22, Ccdc81, Fbxo5, Kif23,
Zc2hc1c, E2f2, Ctsk, Pde1b, Gpr68, Nhej1, Egfl8, Ifitm5, Kif18b, GM15440, Reep2, Rin1, Spag1, Osgin1, Tcap, Oit3, Fah, Tgfb1i1, Tekt2, Mmp8, Rpl36a-ps3, Rnf151, Lamb2, Inpp5j, Tmem132a,
Lcat, Mrm2, Myh7b, Chrna10, Serpinc1, Tnfaip2, Mdk, Impg2, Kif22, Aldoc, Garin4, Gpr35, Slc25a34, Stac3, Pnldc1, Zmynd10, Tpx2, Nup210l, Fxyd2, Trip6, Lat, Prr11, Aurka, Racgap1, Lag3,
Kcnip2, Zfp948, Col9a3, Ifitm1, Cdkn2c, Gm7972, Dctn4, Nat14, Mss51, Gm1123, Necab2, Tnfrsf4, Tbx6, Dmkn, Tm6sf2, Erdr1x, Troap, Aspm, Rab25, Ccna2, Aifm3, Dlgap5, Adam33, Mns1, Ldlrad1,
Mtss2, Id3, Brd8dc, Ddx50, Mmp12, Cdc20, Nsmf, 9130230L23Rik, Ttll3, Oplah, Spag5, Fam209, Gm7542, Dusp5, Ankrd2, Ephx3, Adam1a, Ube2c, Nusap1, Birc5, Ckap2l, Cdca8, Noxred1, Nr4a2, Lgals4,
Elmo3, Ly6g5b, Cdh24, Ncaph, Gm10269, Gdpd3, Mfsd6l, Krtcap3, Gp5, Itga10, Pdzd2, Ubap1l, Elp4, Hormad1, Gm12689, Pimreg, GM20390, Elf3, Cdk3, Slc22a13b, Pex7, Parvg, Hsf5, Cdc25b, Gm10647

Down-regulated or lower (250):
Sirpb1a, Vti1a, BC094916, Itgal, Tor3a, Msn, Cmah, Pfkfb3, Tagap, Ccl12, Disc1, Cdkal1, GM10478, Stim1, Prr5l, Ifi44, Gm12250, Igsf9, 2610524H06Rik, Atf6, Siglece, Fbxl16, Trdmt1, Clec16a, Fpr2,
Il13ra1, Arhgef10, Ulk2, Apol7e, Lyn, Gba1, Abcb1a, Map3k15, Iigp1c, Prkaa1, Serp1, Pde3b, Ptk2, Kdr, Snapc3, Ppm1n, Ctsc, Pam, Prrg1, Gphn, Cmpk2, Smpdl3b, Dzip3, Cd69, Cd72,
Rap1gap2, Ksr1, Mup-ps24, Eya3, Nudcd3, Ifi208, Celf2, Srpk3, Arhgap15, Arb2a, Immp2l, Eef1akmt3, Iigp1, Gbp6, Tnf, Kbtbd11, Gvin4, Cabin1, Abcg1, Trak1, Parp12, Cfb, Dusp16, Slc9a9, Pi4ka,
Maml3, Egr1, Sirpb1c, Nap1l1, Bmp2, Pou3f1, Adam22, Sf3b1, Mtrfr, Arhgap6, Chn2, Exoc4, Swap70, Dock11, Cask, Vmp1, Ccnd2, Slc28a2, Qprt, Pphln1, Enox2, Myo1e, Gvin1, Prkn, Fut4,
Spn, Gm15931, Sp100, Fkbp9, Chst11, Rp2, Pcdhga10, Pcdhgb2, Gm4994, Gbe1, Sirpb1b, Ust, Stat4, Gcnt1, Rnd3, Gm11483, Eml6, Gm14219, Eif4g3, Gm19345, Eps8l1, Kif3c, St7, AU040320, Gm45062,
Helb, Nmt2, Slamf9, Ets2, Gm21596, Cd300e, St18, Antxr1, Cd55, Acod1, Mndal, Nsd3, Pcdhgb6, Large1, Mgat5, Prpf40a, Gm5150, Daam1, Ccl7, Leng8, Tnfsf10, Trmt2b, Gpr82, Bcas3, Cp,
Mapda, Tgtp2, Ccnd1, Hdac9, Rtl5, Adrb2, Iftap, Nfkbiz, Cdk14, Epha2, Dock2, Tbxas1, B3gnt2, Tmem117, Fgl2, Ptger4, Ugcg, Eif2s3y, Zdhhc3, Pcdhgb5, Socs3, Slc16a7, Scfd2, Pid1, Dis3l2,
Zfp811, Smyd3, Ifi206, Zfp950, Gpr31b, Tex10, Liph, Pcdhgb7, Nlk, Tmem164, Filip1l, Fam135a, Ifit2, Evi5l, Tank, Esr1, Chordc1, Stx16, Adgrg6, Chst7, Ylpm1, Fcrl5, Ccdc85c, Vps8, Gnaq,
Rsrc1, Dkk2, Slco3a1, Slamf7, P2ry10b, Clstn1, Ctnnd2, Crim1, Fnbp1l, Ighm, Clca3a2, Rgl1, St3gal6, Gm10052, Gsap, Nsmce2, Luc7l3, RP24-176A1.3, Mmachc, Tnfsf8, Wdr41, Slfn4, Pcdhgb4, Ccr5, Lrmda,
Exoc6b, Jun, Gm18588, Hmga2, Catspere2, Sms, Dusp6, Kdm5b, Ggnbp1, Ptprm, H2-T24, Apln, Cpq, Mctp1, Gm12397, Fpr1, Sdc3, Ifi213, Aoah, Ceacam16, Abca8b, Zbtb20, Cog5, Cd300lf, Klra2
